GSE75976_3_v_4_abl1_mouse
Mus musculus (genes given as human orthologs), Harmonizome dataset RummaGEO Gene Perturbation Signatures

control day background strain c57bl/6 mouse model bcr abl1(p190) transgenic spleen b cell markers cd19+igm tumor duration days aligner rsubread cells vs b027 knockdown day background strain c57bl/6 mouse model bcr abl1(p190) transgenic spleen b cell markers cd19+igm tumor ikaros duration days aligner rsubread 1.16.1 cells (RummaGEO, )

Study: GSE75976
Link: https://rummageo.com/term-search?q=GSE75976
Set type: gene perturbation
Association: gene-gene perturbation associations by differential expression of genes across RNA-seq samples from NCBI GEO
Measurement: gene expression by RNA-seq

Increased expression (323):
ABCA7, ADCY7, AFTPH, AGBL2, AIM2, ALDH1L1, ALPK1, AMT, ANGPT4, AP3D1, ARHGAP12, ARHGAP17, ARHGEF18, ARL14EP, ARL8A, ASPG, ATF5, ATG4D, ATP2A3, ATXN7L2, BCL2L2, BCR, C1QTNF12, C6orf62, CACNA1E,
CACNA2D1, CAST, CASZ1, CBFA2T3, CCDC97, CCR5AS, CD40, CD72, CDH24, CDKN1B, CDYL2, CEP120, CFAP410, CFLAR, CHAC1, CHRNB1, CHST3, CIC, CLCN4, CNOT12, CNTD1, CPQ, CREBBP, CREBL2, CRTC3,
CRYBG1, CRYBG2, CTCFL, CYB5R5, CYSLTR1, DCP1B, DENND1A, DENND1C, DENND4B, DGKD, DGKE, DIPK1C, DKK2, DLGAP4, DNAJB7, DNAJC1, DNAJC14, DOCK6, DOCK9, DOP1B, DUSP11, DUSP6, EFCC1, ERCC5, ESYT3,
EXOC6B, EZH1, FAM47E, FBXL4, FCAMR, FCRLA, FGF11, FHIP1B, FILIP1L, FLNA, FMN1, FOXJ2, FOXO6, FXYD1, FXYD4, GAD1, GAN, GARIN5A, GDF11, GDI1, GGCX, GHRL, GIMAP8, GNA11, GNAQ,
GPCPD1, GPR162, GRIA2, GTF2IRD1, H3C13, HACE1, HDAC7, HES5, HIP1, HMGXB3, HPS3, IFT122, IGF2BP3, IGIP, IKZF2, IL15, IL18, IMPACT, ING3, INO80D, INPP1, INTU, IQGAP1, IQSEC1, IRAK2,
IRF2BP2, IST1, ITPKB, ITPKC, ITPR2, JAKMIP1, JARID2, JHY, JUNB, KANSL1, KCNAB2, KCNJ16, KCNJ9, KCNK7, KDM6B, KIF21B, KL, KLC2, LAPTM4B, LETM2, LGR5, LMCD1, LORICRIN, LRATD1, LRCH2,
LRIG2, LRP4, MAP2, MAP3K8, MARK4, MAST4, MEF2D, MIDN, MPPED2, MPRIP, MROH1, MTF1, MTSS1, MUC3A, MYBPC1, MYBPC2, MYCBPAP, MYO18A, MYSM1, NCKAP5L, NDN, NEK3, NEMP2, NFIC, NIBAN3,
NIM1K, NOVA1, NOX4, NPR1, NR2F6, NSD1, NUDT12, OCEL1, OR13J1, OR5A1, ORMDL3, OTUD1, PAM16, PARD3B, PBX1, PCDHGC5, PHKA1, PIAS4, PIGV, PIP5K1C, PIPOX, PKD1, PKD2, PKN1, PKP3,
PLCB2, PLEC, PLEKHA3, PLEKHG2, PLEKHM3, PLSCR4, POGZ, POLM, PPP1R9A, PPP2R2C, PRDM5, PRR14, PRR19, PRR33, PSD, PSMA8, PTPN23, R3HDM2, RABIF, RALGPS2, RAP1GAP, RASD1, RB1CC1, RCOR3, REST,
RFTN2, RFX1, RGS14, RGS2, RIC8A, RILP, RIN2, RIPOR1, RNF111, RNF167, RNF38, RNF44, RP1L1, RSPH1, RUFY1, SEMA3F, SERTAD1, SESTD1, SHANK3, SHH, SHROOM4, SIKE1, SIPA1L2, SKIL, SLC12A6,
SLC17A9, SLC24A1, SLC25A27, SLC35E2B, SLC37A1, SLC44A2, SLC9A1, SLCO6A1, SLIT2, SMOC1, SPG11, SRGAP1, SRGAP2, SRPK3, SS18L1, STAG3, STAT6, STK32C, STK39, SUN2, SYDE1, SYTL4, TBC1D2B, TBC1D32, TBC1D9B,
TCAF1, TCTN1, TEAD2, TET3, TFPI, THEMIS2, TMC8, TMEM127, TMEM184B, TMEM63A, TMEM94, TNFRSF14, TNFRSF4, TNNT3, TOM1L2, TOP3A, TRAK1, TRIM3, TRIM6, TRIM8, TRIOBP, TSC22D3, TSPAN15, UACA, UBTD1,
ULK2, VEGFA, VEZF1, VPS37A, WASL, YTHDF3, ZBTB18, ZBTB20, ZBTB44, ZBTB7A, ZFHX2, ZFP14, ZMAT1, ZMIZ2, ZNF169, ZNF217, ZNF221, ZNF236, ZNF317, ZNF318, ZNF592, ZNFX1, ZSCAN2

Decreased expression (720):
BIN3, ARF4, HNRNPAB, C1D, ATP5F1E, TUBA1C, ATP5F1A, POLR1D, SF3B6, ORMDL2, UCHL3, OXCT1, TACC3, TXN, ARF1, CLCN5, SUCLG1, TXNRD1, SMYD2, MZB1, HIGD2A, BCAP29, FPR1, RPS27L, DLD,
DIAPH3, PCCA, ACADL, NEBL, PRDX4, KYAT3, RPN1, TUBA1B, NUDT14, POLR2D, SEC24D, MRPS7, MCM4, MRPL18, CA3, COX5B, NDUFC2, LRRTM2, TAF11, RBM8A, TUFM, SPCS2, CPN2, PFDN1, RANBP1,
SUCLA2, ACO2, RNF144A, RTRAF, CRYL1, MICU2, METTL26, SUGT1, CCZ1, UFSP2, GTF3C6, SLC8A1, DDOST, DNMT3A, TMEM126A, NUP54, HMBS, VDAC1, PARM1, TCP1, EEF1B2, MRPL2, ANXA11, CLEC7A, TMEM18,
NDUFB11, AURKAIP1, TSPAN14, CKS1B, APOOL, TFDP1, FAU, YWHAE, AARSD1, GOLM2, EPB41L5, MZT1, CREG1, HMGB1, BDH1, BUD23, PGK1, POLA1, TNPO3, BRIP1, PSMA2, PSMD1, PSMA4, FEN1, MRPS14,
TNFRSF10B, PSMA5, RCN3, INTS9, UBE2N, RCBTB2, EIF2A, ATP5MC1, DHCR24, COX5A, MGAT2, LSM1, PSMB3, MRPL28, PDIA6, NEK6, PRPS2, RCN2, BTD, KGD4, RPS16, GPALPP1, RPP14, CKAP2, SLIRP,
GZMB, HTATIP2, EXTL3, SEC24C, PHB2, NOP9, LMAN1, LDHA, CNIH1, CFL1, TNFRSF1A, FYB1, ATP5PB, UBAC2, TOMM6, APOO, EIF2B4, PSMB5, HPRT1, NOP10, MIPEP, BANF1, ATP5MK, OSTN, SND1,
TTC32, ADARB1, DRC9, CALU, ADAM17, RPL7A, PDIA4, HNRNPK, EIF1AX, RTN1, KARS1, SUB1, COX7A2, RNASEH2C, ERAP1, MCM7, AK6, RPL3, TRARG1, OSGEP, SEC11A, CCNA2, UQCR11, LSM4, NGLY1,
MAPK1, PAPLN, OST4, BZW2, CCT8, RPL15, FH, CDCA2, SDHD, ERP44, NDUFA6, TXNDC12, HAUS2, PDIA3, ACAT1, NANS, ETFA, PGAM1, TMA7, RAMP2, SNRPD1, SRP9, PPIB, PRXL2A, ARHGAP19,
PSMA1, CCND3, MAN2B1, PMPCA, ELOB, GSTZ1, ATP5MC3, PSMB4, TRIP13, NDUFS5, SMDT1, WDR83OS, DTL, CENPA, CTXN3, CNBP, DRAP1, GOLGA7, EIF4E2, MRPL57, ITGB3BP, RMI2, NDUFA11, SRGAP3, RPS28,
RPS21, TMX1, TXNDC17, EIF4E, SPTLC2, CLIC1, HSBP1, TOMM7, RBKS, GRPEL1, NUP205, PBK, UBXN1, TNFSF11, COX16, ENDOG, FMC1, ACAA2, ATP6AP2, PSMD13, MICOS10, LRRC40, GGACT, NHP2, GLUD1,
MRPL48, ECT2, RRM1, SSR1, NCAPD2, SNRPB2, ATP5PF, BLVRA, STT3A, MRPS22, ATOX1, MRPL51, MRPS18C, SUCLG2, PRDX1, NDUFAF2, EIF2S1, NDUFA13, RPL34, NDUFA10, NUP37, DDX39B, SLC39A11, TMED9, ERI1,
ARFIP1, RNASEH2B, TRPT1, ADA, DCUN1D5, FTSJ1, MMD, PHPT1, COPB2, SLC33A1, SELENOK, CHCHD3, TXNL1, UXT, RBM3, BNIP5, CDC16, MRPS28, SH3BGRL2, METRN, RRAS2, PSMD6, GTF2F2, UBE2C, PTGER2,
NDUFB8, CYB5A, KPNB1, TSN, POLR2J, COX7C, EIF5A, UBE2M, AKR1B1, FGFBP3, REXO2, UQCC5, CTLA4, VDAC2, SSR3, PSMD2, HNRNPH2, SEL1L, RPS20, GABPA, KCTD12, VDAC3, TMEM242, APPL1, RPP30,
ABRACL, RBBP4, MRPL21, NCBP1, COPS2, SOD1, YBX1, YKT6, XRCC5, COX8A, LHFPL1, MRPS33, CCNB1, MLEC, TMEM97, NDUFV3, MPDU1, MCEE, RPS27A, SHLD2, FUT8, PTRH2, PSMD10, CHRM4, RPS6,
BLMH, PALS2, CHST1, ATP5F1C, DPY30, PPIL1, GPAT4, MPZL1, SYTL2, PSENEN, PPIA, DCTPP1, SNRPC, DDX1, DHX15, MTMR9, MAN1A1, APMAP, HIF1A, OAT, PSMC6, GZMA, CBX3, RPL21, TOMM22,
CMSS1, ZMAT4, SDHA, CGRRF1, PRPS1, ME2, TKT, MICOS13, C14orf119, MYDGF, PLAAT3, ATP5F1B, HNRNPF, SEM1, NDUFS4, PSMA7, GAPDH, OGFOD3, RBM14, NDUFA5, THAP12, FGR, PLBD2, MRC1, EXOSC3,
RAB2B, RPL27, HIKESHI, TMSB10, TMEM216, ELOC, MRPS16, MRPL44, NCR1, SNRPD3, CSNK2B, RPS26, OXA1L, CMC2, AHCYL2, FAM135A, POMP, H2AZ1, ATP5MF, HLCS, FIGNL1, ARLN, FABP5, NCAPG2, CISD1,
TMED10, PFDN6, RPL14, MAPK1IP1L, RPS24, PEBP1, CIAO2A, TRIM10, TMEM258, HS2ST1, COX6C, IPO5, SELENOS, NDUFA1, CHCHD1, XPNPEP1, HMGN2, FNTB, COX6B1, NEDD8, PLRG1, PHF5A, GLRX3, NRXN1, AZIN1,
RPS2, NDUFS6, MRPS18A, NDFIP2, NUS1, DAD1, BZW1, ACSL5, PIGX, PSMD3, PLEK, RPL35, MAPRE2, SYNDIG1L, PSMB1, DNAJC3, PSMG4, FAM91A1, NDUFB9, SF3B3, RPL23, ADK, PRDX5, VMP1, DNAJC15,
GEMIN6, UQCRC2, PNP, VPS4B, SUMO1, HNRNPD, MVB12B, RPS23, POLH, ERO1A, FBXO34, SUPT16H, SETD3, ASDURF, HNRNPA1, CDKN3, ATP5IF1, ARCN1, OBI1, ALG5, RPL10, RPS25, IDH3A, CACNA1S, GMFB,
PSMD14, TCEAL9, TOMM5, SPINT1, SEC61B, PTMA, GHITM, APEX1, LRRC42, SAP18, ATP5ME, SLC31A1, COPS5, ESD, TSPAN3, NSMCE1, PPIF, NEK2, DTNB, NUDT21, NDUFA12, NDUFB6, PDE3B, CTSB, SNRPD2,
CA13, TIMM13, MSRA, UNG, UBE2L3, PSMB2, ATP6V1H, RNF7, NDUFB3, GTF2H5, SUMO2, FZD6, TRH, ARL1, UBE2V2, GMPS, EEF1D, CXCR3, ITM2B, SLC39A8, PACSIN1, NUDT15, GALK1, CA2, TOMM20,
SAR1B, UBXN8, CEBPZOS, GLTP, UQCR10, PRPF38A, MRPL20, SAMM50, ARHGAP6, GLRX, ARL6IP4, EXO1, GFPT1, CALR, SEPHS1, NDC1, OARD1, LFNG, RFC5, EIF1AD, FOCAD, NPM1, PSMB8, MRPL52, ATAD1,
RAD23B, CD28, SMIM41, PPP2R2A, GALNT2, NME6, BUD31, CACNA1D, NUP43, HIGD1A, SLC25A4, HMGN3, CNOT9, XPO7, MRPL11, DNAJC9, LTA4H, ITGAX, EFTUD2, CDCA5, PTBP1, SELENOT, UMAD1, ADGRE1, P4HB,
SNU13, NDUFV2, VCP, NUF2, CCNF, LXN, IFT27, PCLAF, CTTNBP2NL, TMEM41B, NXN, SLC38A8, RPL7L1, SPCS1, NCOA4, SKP2, RAB29, ECD, CCDC25, SLC39A14, RPL13, AP3M1, IL2RB, RWDD4, HNRNPC,
TPI1, DHX9, RPN2, POLR3K, TYMS, NDUFB7, PHF6, THTPA, AGA-DT, CAB39L, ELP3, NDUFA9, TMCO1, CYCS, SEPHS2, HEMGN, BUB1B, GLOD4, MELK, NUDCD2, CCL5, PSMA6, SNRPE, PDAP1, PSME2,
NUDT9, SNRPF, COX14, VASH2, LSM6, ATP5PO, ISYNA1, RFC2, NCAPG, RPA2, SSR2, OLA1, PKM, CDC26, METAP2, TRMT112, KNTC1, ATP5PD, LRRC59, SDC1, RRM2, HACD3, CCNE1, LSM5, COPS3,
TXNDC16, B3GNT7, TOX4, ATXN10, XPO4, PSMB7, CD302, SGPP1, ZWINT, MDH1, PSMA3, KPNA3, SELENOH, AHCY, NIPA2, TMSB4X, PGLYRP1, TM9SF1, SDHB, PSPC1, ATF1, CDKN2C, CDC34, SNRPG, G6PD,
PSMD7, SLBP, ORMDL1, EXOSC9, SCP2, NUDT1, RAB8A, COXFA4, SELENOF, PSEN1, SLC25A5, NMT1, POLR2G, ARHGEF3, GMDS, CANX, DHRS1, RNF43, LSM2, LMAN2
